Gene set: CAAP1
Organism: Homo sapiens
Source: Harmonizome dataset CM4AI KOLF21J CRISPRi Gene Perturbation Atlas
Set type: gene perturbation
Association: gene-gene perturbation associations by differential expression of gene A following perturbation of gene B
Measurement: gene expression by RNA-seq
caspase activity and apoptosis inhibitor 1.  (NCBI Entrez Gene Database, 79886)

Increased expression (259):
CERS3, MUC17, TRPV6, HK3, ZMYND15, AVP, TMC2, ADGRF1, GDF9, TUBB1, AKAP3, UPK3A, PTX3, HEATR9, PROKR1, VTN, OR56A3, OR10A2, ERICH3, OR2AG1, DLK2, ITIH2, CTXN2, OTOA, CCDC78,
OTOP2, TRPC7, NOS2, FNDC11, EFCC1, PADI1, DMRTC1B, CSTL1, ICAM2, GJA10, TMPRSS12, CSH2, TGM3, MAGEC3, MAGEA4, P4HA1, ADAM20, IL5RA, DCST1, AMPD1, PNLDC1, TLDC2, ATP1A4, NR2F1, ASGR2,
WFDC13, NCCRP1, OR7A17, SFTPB, BIRC3, H2BC10, CRX, ADAD2, PITX2, MFAP5, OPRL1, OR5M11, H2BK1, GRAP, MS4A3, POU2F2, LTB, VCX3A, PNLIPRP3, SBSN, NR0B1, ATP2B3, ASB9, TMPRSS4, EZHIP,
ACOD1, CCDC198, PTH1R, ZAR1, AVPR1B, CLDN14, AANAT, DNAAF1, GJD4, KCNT1, KLRF1, CST11, CD6, INHBB, LILRA6, NAPSA, OR11H4, NKAPL, LAX1, KLRK1, OR5P3, NTRK2, HSPB6, TPTE, TLR7,
OR11A1, LRTM3, SCN10A, PTPRQ, EFHB, ERAS, PLIN1, WNT7B, ZBP1, KLK4, PDK4, SLC4A1, SCNN1D, LCT, NR5A1, GPR68, SLC38A8, GAB4, TMEM132E, MYF5, MCIDAS, ESAM, BCL2L15, SPRN, IL9R,
ZNF541, SST, DRD5, TBXA2R, CDH19, CPA2, AGXT2, FAM177B, TAT, CALHM3, KAZALD1, VWA3B, KISS1, HSPA1L, CTAGE9, SLC22A24, CXCR6, CRYBB2, CYP2D6, FOSB, CCNO, GPBAR1, SLC6A13, TEX26, GPR150,
PCDHAC2, ADCY4, CASQ2, LAMP3, IL18RAP, POTEI, SYT5, ABCD2, MAGEA12, TRIML1, PIK3C2G, FAIM2, CD177, RBBP8NL, AGR2, OR13A1, TRIM29, PLGLB2, TOPAZ1, AMER3, NUTM2D, IRF2-DT, VEGFD, XYLB, PM20D1,
PRKRA, SNAPIN, FIGNL1, ACTG2, GRK4, LMF1, GLOD4, LSM12, SLC16A6, PTBP3, MRPS30, ABHD8, TMEM116, SORBS1, CGGBP1, SEMA6C, SBK1, HMGB1, RAMAC, MYH2, MGAT5B, MLX, KIAA0040, RAB40A, CEP104,
EPB41L2, ILKAP, TRIM13, UBXN6, DNAI4, LDB3, RGL2, YPEL1, MYOF, GPR156, STARD10, SEMA4F, C2orf72, SLC8A3, SMIM24, BGN, SMKR1, APBB1IP, ARIH2, PLCG1, TMEM248, MNT, TAC1, PCID2, PLAT,
PRRG4, DDIT4, SLC51A, TRIM71, PUM3, ACTN1, BTBD3, COL5A1, USP53, CDC42BPG, NR5A2, MAFG, CEP89, MAP1S, UBR3, INPP5A, GPR137, TMEM129, NOTCH3, IRAK3, FAM163B, MACO1, TMEM232, CWF19L2, CALHM6,
KLHL11, UTP3, TAGLN2, WBP11, SLC39A7, XRCC6, TRAF7, TNPO3, RUNDC3B

Decreased expression (128):
- TSPAN10 (tetraspanin 10)
- FGGY (FGGY carbohydrate kinase domain containing)
- COL16A1 (collagen type XVI alpha 1 chain)
- CCL2 (C-C motif chemokine ligand 2)
- LRRC19 (leucine rich repeat containing 19)
- PLCXD3 (phosphatidylinositol specific phospholipase C X domain containing 3)
- WNT3A (Wnt family member 3A)
- ALOX15 (arachidonate 15-lipoxygenase)
- DTL (denticleless E3 ubiquitin protein ligase adapter)
- INHBC (inhibin subunit beta C)
- TCF21 (transcription factor 21)
- DEFB134 (defensin beta 134)
- EBI3 (Epstein-Barr virus induced 3)
- C9orf85 (chromosome 9 open reading frame 85)
- PTPN7 (protein tyrosine phosphatase non-receptor type 7)
- CLCNKB (chloride voltage-gated channel Kb)
- IL18R1 (interleukin 18 receptor 1)
- ZBED6 (zinc finger BED-type containing 6)
- MYL7 (myosin light chain 7)
- DLX4 (distal-less homeobox 4)
- S100Z (S100 calcium binding protein Z)
- COL20A1 (collagen type XX alpha 1 chain)
- ADGRG3 (adhesion G protein-coupled receptor G3)
- TUBA4B (tubulin alpha 4b)
- CASQ1 (calsequestrin 1)
- CDKL1 (cyclin dependent kinase like 1)
- COX8C (cytochrome c oxidase subunit 8C)
- WNT9B (Wnt family member 9B)
- RBM44 (RNA binding motif protein 44)
- KCNAB3 (potassium voltage-gated channel subfamily A regulatory beta subunit 3)
- OR2A14 (olfactory receptor family 2 subfamily A member 14)
- OR2F1 (olfactory receptor family 2 subfamily F member 1)
- SERPINA5 (serpin family A member 5)
- ALOXE3 (arachidonate epidermal lipoxygenase 3)
- CD48 (CD48 molecule)
- F5 (coagulation factor V)
- CLDN2 (claudin 2)
- TREH (trehalase)
- IRX4 (iroquois homeobox 4)
- PCDH9 (protocadherin 9)
- PEBP4 (phosphatidylethanolamine binding protein 4)
- GABRE (gamma-aminobutyric acid type A receptor subunit epsilon)
- H3C4 (H3 clustered histone 4)
- KHDRBS2 (KH RNA binding domain containing, signal transduction associated 2)
- GPRIN1 (G protein regulated inducer of neurite outgrowth 1)
- IDH1 (isocitrate dehydrogenase (NADP(+)) 1)
- ERBB4 (erb-b2 receptor tyrosine kinase 4)
- ZNF77 (zinc finger protein 77)
- COL12A1 (collagen type XII alpha 1 chain)
- ELP2 (elongator acetyltransferase complex subunit 2)
- C22orf39 (chromosome 22 open reading frame 39)
- GALNT13 (polypeptide N-acetylgalactosaminyltransferase 13)
- RNF7 (ring finger protein 7)
- FKBP14 (FKBP prolyl isomerase 14)
- NAA35 (N-alpha-acetyltransferase 35, NatC auxiliary subunit)
- SNAP29 (synaptosome associated protein 29)
- CAAP1 (caspase activity and apoptosis inhibitor 1)
- TGFBR3L (transforming growth factor beta receptor 3 like)
- BRAF (B-Raf proto-oncogene, serine/threonine kinase)
- CCDC85C (coiled-coil domain containing 85C)
- SUSD4 (sushi domain containing 4)
- FIBCD1 (fibrinogen C domain containing 1)
- BUB1B (BUB1 mitotic checkpoint serine/threonine kinase B)
- PAM (peptidylglycine alpha-amidating monooxygenase)
- DNAJC8 (DnaJ heat shock protein family (Hsp40) member C8)
- C20orf96 (chromosome 20 open reading frame 96)
- TMEM178A (transmembrane protein 178A)
- TTPA (alpha tocopherol transfer protein)
- LOC124902694 (uncharacterized LOC124902694)
- PPFIA3 (PPFI scaffold protein A3)
- DUSP3 (dual specificity phosphatase 3)
- AREL1 (apoptosis resistant E3 ubiquitin protein ligase 1)
- BRME1 (break repair meiotic recombinase recruitment factor 1)
- SEM1 (SEM1 26S proteasome subunit)
- BRD1 (bromodomain containing 1)
- NUDC (nuclear distribution C, dynein complex regulator)
- BZW1 (basic leucine zipper and W2 domains 1)
- HNRNPA0 (heterogeneous nuclear ribonucleoprotein A0)
- CKS2 (CDC28 protein kinase regulatory subunit 2)
- CTTNBP2NL (CTTNBP2 N-terminal like)
- NARS2 (asparaginyl-tRNA synthetase 2, mitochondrial)
- H2AJ (H2A.J histone)
- ROGDI (rogdi atypical leucine zipper)
- LDOC1 (LDOC1 regulator of NFKB signaling)
- TMEM50B (transmembrane protein 50B)
- PCDHGB7 (protocadherin gamma subfamily B, 7)
- PODNL1 (podocan like 1)
- MYL3 (myosin light chain 3)
- ASPG (asparaginase)
- PAQR6 (progestin and adipoQ receptor family member 6)
- SYCP3 (synaptonemal complex protein 3)
- ELOVL2 (ELOVL fatty acid elongase 2)
- ADAMTS15 (ADAM metallopeptidase with thrombospondin type 1 motif 15)
- TTC21A (tetratricopeptide repeat domain 21A)
- ABI3BP (ABI family member 3 binding protein)
- PRDX2 (peroxiredoxin 2)
- PFAS (phosphoribosylformylglycinamidine synthase)
- BMPR1B (bone morphogenetic protein receptor type 1B)
- NIPAL1 (NIPA like domain containing 1)
- ALG3 (ALG3 alpha-1,3- mannosyltransferase)
- HPS6 (HPS6 biogenesis of lysosomal organelles complex 2 subunit 3)
- PTGR2 (prostaglandin reductase 2)
- FBXW10 (F-box and WD repeat domain containing 10)
- RARRES2 (retinoic acid receptor responder 2)
- MFSD6 (major facilitator superfamily domain containing 6)
- UQCRHL (ubiquinol-cytochrome c reductase hinge protein like)
- MRPL42 (mitochondrial ribosomal protein L42)
- GNA14 (G protein subunit alpha 14)
- HUWE1 (HECT, UBA and WWE domain containing E3 ubiquitin protein ligase 1)
- NUFIP2 (nuclear FMR1 interacting protein 2)
- ZNF888 (zinc finger protein 888)
- KIF1C (kinesin family member 1C)
- FBXL15 (F-box and leucine rich repeat protein 15)
- COL4A5 (collagen type IV alpha 5 chain)
- IFITM1 (interferon induced transmembrane protein 1)
- CALCRL (calcitonin receptor like receptor)
- TLCD3A (TLC domain containing 3A)
- NKRF (NFKB repressing factor)
- CD2AP (CD2 associated protein)
- TTLL7 (tubulin tyrosine ligase like 7)
- ZNF581 (zinc finger protein 581)
- COMMD8 (COMM domain containing 8)
- MMP14 (matrix metallopeptidase 14)
- LZTS2 (leucine zipper tumor suppressor 2)
- ADGRV1 (adhesion G protein-coupled receptor V1)
- HDGFL3 (HDGF like 3)
- PCSK2 (proprotein convertase subtilisin/kexin type 2)
- SUPT6H (SPT6 homolog, histone chaperone and transcription elongation factor)
